# B4GALT3

Organism: Homo sapiens
Source: CM4AI KOLF21J CRISPRi Gene Perturbation Atlas, Harmonizome

Up-regulated genes (248):
SIGIRR, CTXND1, LRRC10B, FRG2C, ANKRD61, P2RX7, GPANK1, ITFG2, IMPG1, TSPAN8, MYD88, KCNK15, DNAJC2, SLC6A17, POLK, PLGLB1, RPL3L, PREX1, CFAP206, SELPLG, PLA2G4D, PLAAT2, GPRASP3, ZBTB16, LGALS7B,
WNT4, PITX2, P2RX1, GSDMB, TTC23, CCDC116, NUTM2D, CD48, LY6K, CLDN2, ODAD1, FBXL20, SCNN1D, LBX2, METTL2A, ALDH3A1, CARD18, TMIE, HLA-DPA1, TNNI1, KLK4, OPRK1, SLC16A11, TRPM8, EPCIP,
PABPC4L, OR2AJ1, OPN1SW, USP26, TCP11, RFPL2, DES, BTG4, PIWIL3, ZNF180, SERPINB3, RTL5, HORMAD1, HMX2, PCDHGA8, INKA2, VSIG10L2, MS4A4E, ALDOB, ITGB1BP2, HTR3E, CPNE7, FOLR3, C1orf162, GHR,
OR6B1, GPA33, CCR6, MUSTN1, PEAR1, GLP2R, GTF2A1L, NELFA, DLK2, MC5R, SPMAP2L, TMEM31, CFAP99, MMP26, PIP, LRTM2, FGF23, AOC3, BATF2, DENND1B, ANGPTL8, PCDHGB5, MRC1, DGAT1, ATP2A3,
SMR3B, ADAT3, ZNF728, HNMT, ZNG1A, FOSB, IGIP, SCRT2, CXCR2, FAM43B, BRD2, FCAR, FICD, PDE6A, LILRB1, ALX4, AZGP1, CISH, VSIG10, KHDC3L, KCNF1, LYL1, CDC25A, TAS2R42, H3C14,
TRMT6, KRTAP5-10, TMEM208, RHCG, KCNE1, LRRD1, OR1L8, MEIKIN, ERVW-1, KNG1, ARL5C, NR1H4, TMA7B, GPALPP1, ULBP3, RAD51AP2, SNX7, LCT, NOX1, C11orf91, RHOJ, C1orf54, ERVV-1, NCCRP1, C1orf141,
TMLHE, OR2J2, CCDC42, RPL18A, PON1, TRIM75, SLC10A6, C6orf58, PABPC1L2A, CLDN14, ICAM4, DEPP1, AQP2, SCN10A, SLC12A2, TNFSF13, MTTP, ZNF18, KHNYN, SLC17A6, MYRF, TYRP1, IGFL3, VWA5B2, RLBP1,
STAB2, SPDYE2B, TMEM132D, ZMYM4, ST18, TP53BP2, CASS4, KLHL1, CNGA4, ADAM29, MC1R, OR52H1, PBX3, NHERF4, COL6A5, DEGS2, FBXO40, SIM2, WDR93, ZNF503, PRSS36, DQX1, G3BP1, MS4A6E, MS4A4A,
TM4SF20, LOC124903233, SLC6A4, ADAM12, OR9H1, TAS2R46, NRGN, CXorf58, DRC1, RAB34, TEX12, NLRP6, CCDC83, LSMEM1, PARP15, PKD1L1, CABP4, FAM13A, ARMS2, PAX7, BNIP5, GSTT2B, TYSND1, OR1L6, PHC2,
TARM1, TREH, GPR62, ANKS4B, SPANXC, BLNK, SPMIP3, PKD2L2, PTPN7, GNLY, BANF2, UTS2R, SPINK4, LITAFD, SERPINI2, OR51B5, IL16, C7orf57, ABRA, CPLX4, HMGCS2, SEL1L2, PDSS2
